cinchonine-3988
Homo sapiens, Harmonizome dataset CMAP Signatures of Differentially Expressed Genes for Small Molecules

Set type: small molecule perturbation
Association: gene-small molecule associations by differential expression of gene following small molecule perturbation
Measurement: gene expression by microarray

Increased expression (100):
ACSM3, AKAP5, APOA4, APOBEC1, ATAT1, CACNB1, CAPN3, CCDC186, CD177, CD58, CDH6, CDK13, CEACAM7, CHODL, CIB2, COL3A1, DCAF4, DNAJB12, DOCK10, DTNB, E2F1, EDNRA, EPHA5, EPM2A, EXOC7,
FAM149B1, FAS, GAB1, GAD2, GFI1, GP2, GPM6B, GPR17, GRK2, GTF2H2B, HCFC1, HMOX1, HOXD3, IDI2-AS1, INPP4A, IRS4, ITPR2, KIF13A, KRT8P12, LINC00216, LOXL3, LRRN3, MAN2A2, MAP2K5, MAP3K12,
MATN3, MS4A1, MUC6, NGLY1, NOL12, NR2E3, NRN1, NTRK3, OGDHL, OSBPL10, P2RY6, PAK4, PARP6, PATZ1, PGK2, PHEX, PKLR, POLQ, PPARD, PPIL2, PPP4R4, PTGIR, PTPRF, RABGAP1, RBM4,
RHOBTB3, RNGTT, RUNX1, RXRB, SCAF4, SCNN1A, SELENOP, SEMA6D, SLC2A9, SNCA, SPATA6, TACR1, TAF1C, THBD, THRB, TMEFF1, TNFSF4, TRAF2, TRIM66, TRIO, TUBA3C, TUT4, VIPR2, WNK1, ZNF500

Decreased expression (93):
- ADGRE2 (adhesion G protein-coupled receptor E2)
- ALAS1 (5'-aminolevulinate synthase 1)
- ALOX15B (arachidonate 15-lipoxygenase type B)
- ARPIN (actin related protein 2/3 complex inhibitor)
- ARRB2 (arrestin beta 2)
- AXIN1 (axin 1)
- B9D2 (B9 domain containing 2)
- BST1 (bone marrow stromal cell antigen 1)
- CA9 (carbonic anhydrase 9)
- CAPN15 (calpain 15)
- CASP5 (caspase 5)
- CBX8 (chromobox 8)
- CD68 (CD68 molecule)
- CD70 (CD70 molecule)
- CDON (cell adhesion associated, oncogene regulated)
- CISH (cytokine inducible SH2 containing protein)
- CNGB3 (cyclic nucleotide gated channel subunit beta 3)
- CNR2 (cannabinoid receptor 2)
- CUZD1 (CUB and zona pellucida like domains 1)
- DDIT4 (DNA damage inducible transcript 4)
- DDN (dendrin)
- DGCR11 (DiGeorge syndrome critical region gene 11)
- EFNA3 (ephrin A3)
- ENO2 (enolase 2)
- EYA3 (EYA transcriptional coactivator and phosphatase 3)
- FLVCR2 (FLVCR choline and putative heme transporter 2)
- FRMPD1 (FERM and PDZ domain containing 1)
- FRS3 (fibroblast growth factor receptor substrate 3)
- GNL3LP1 (G protein nucleolar 3 like pseudogene 1)
- GRM4 (glutamate metabotropic receptor 4)
- H1-3 (H1.3 linker histone, cluster member)
- H1-4 (H1.4 linker histone, cluster member)
- HROB (homologous recombination factor with OB-fold)
- HSD17B8 (hydroxysteroid 17-beta dehydrogenase 8)
- HSF2BP (heat shock transcription factor 2 binding protein)
- HSPA1L (heat shock protein family A (Hsp70) member 1 like)
- HSPB6 (heat shock protein family B (small) member 6)
- IFI44L (interferon induced protein 44 like)
- IFT54 (intraflagellar transport 54)
- IL17RB (interleukin 17 receptor B)
- ITGAL (integrin subunit alpha L)
- ITPKA (inositol-trisphosphate 3-kinase A)
- KMT5A (lysine methyltransferase 5A)
- KRT15 (keratin 15)
- KRT33A (keratin 33A)
- LAMC3 (laminin subunit gamma 3)
- LINC00260 (long independently transcribed non-coding RNA 260)
- LRRK1 (leucine rich repeat kinase 1)
- MN1 (MN1 proto-oncogene, transcriptional regulator)
- MNMIP1 (manchette microtubule inner protein 1)
- MNX1 (motor neuron and pancreas homeobox 1)
- MYO1F (myosin IF)
- NDRG1 (N-myc downstream regulated 1)
- NRTN (neurturin)
- NTSR1 (neurotensin receptor 1)
- OR2F1 (olfactory receptor family 2 subfamily F member 1)
- OR7E156P (olfactory receptor family 7 subfamily E member 156 pseudogene)
- PDE6C (phosphodiesterase 6C)
- PICK1 (protein interacting with PRKCA 1)
- PLD3 (phospholipase D family member 3)
- PLPPR4 (phospholipid phosphatase related 4)
- POLL (DNA polymerase lambda)
- QSER1 (glutamine and serine rich 1)
- RAPGEFL1 (Rap guanine nucleotide exchange factor like 1)
- RHOBTB2 (Rho related BTB domain containing 2)
- RNF126P1 (ring finger protein 126 pseudogene 1)
- RNF25 (ring finger protein 25)
- SELL (selectin L)
- SLAMF7 (SLAM family member 7)
- SLC35H1 (solute carrier family 35 member H1)
- SLC6A9 (solute carrier family 6 member 9)
- SLC7A9 (solute carrier family 7 member 9)
- SLC9A2 (solute carrier family 9 member A2)
- SMARCD3 (SWI/SNF related BAF chromatin remodeling complex subunit D3)
- SMR3A (submaxillary gland androgen regulated protein 3A)
- STAB2 (stabilin 2)
- STEAP4 (STEAP4 metalloreductase)
- SUGCT (succinyl-CoA:glutarate-CoA transferase)
- TEP1 (telomerase associated protein 1)
- TESPA1 (thymocyte expressed, positive selection associated 1)
- TRAIP (TRAF interacting protein)
- TSNAXIP1 (translin associated factor X interacting protein 1)
- TTLL1 (TTL family tubulin polyglutamylase complex subunit L1)
- USP27X (ubiquitin specific peptidase 27 X-linked)
- WDR18 (WD repeat domain 18)
- WDR25 (WD repeat domain 25)
- WNT1 (Wnt family member 1)
- WNT10B (Wnt family member 10B)
- ZCWPW1 (zinc finger CW-type and PWWP domain containing 1)
- ZNF268 (zinc finger protein 268)
- ZNF506 (zinc finger protein 506)
- ZNF529 (zinc finger protein 529)
- ZNF747 (zinc finger protein 747)
